Set: HIPK2 OE MOUSE GSE2869 SAMPLE 1294
Species: Mus musculus
Database: KEA3, kinase perturbations GEO library
Content: genes that change after a single kinase is perturbed (GEO study)

Genes (394):
1110018F16Rik, 1110038B12Rik, Sdhaf4, 1110059G10Rik, Arln, 2310022B05Rik, Cldn34c1, 6820431F20Rik, A930035D04Rik, Abca8a, Abhd14a, Acaa1b, Actr10, Actr6, Adamts20, Adgrl2, Aggf1, Ahsa2, Aldh1a1, Aldh1a7, Alg2, Anapc13, Anapc4, Ank3, Ap3d1,
Apcdd1, Apex1, Arfip1, Arl6ip4, Asic1, Atp1a1, Atp1a2, Atp5me, Atp5mk, Atp5pb, Atp5pf, Atp6v1d, B230219D22Rik, B3galnt1, B3glct, Bach1, Bag1, BC052040, Bex3, Bivm, Bloc1s5, Cacna2d2, Cacybp, Cadps, Cadps2,
Calm2, Ccz1, Cep19, Cetn3, Cfdp1, Chchd4, Chgb, Chmp4b, Chmp5, Chsy1, Ckb, Clip3, Clmp, Cndp2, Col1a2, Col3a1, Cop1, Cops9, Coq2, Coq7, Corin, Cox7a2, Cox7a2l, Cript, Cthrc1,
Ctnnd2, Ctsd, Ctss, Ctu2, Ctxn1, Cuedc2, Cyb5a, Dap3, Dbp, Dctn3, Ddx1, Dek, Dhx30, Dnajc9, Dsel, Dstn, Dusp26, Dync1i2, Dync1li2, Eef1b2, Egr2, Ei24, Eid1, Eid2, Eif1b,
Eif3c, Eif3g, Eloc, Elp1, Emc2, Emc3, Ephb1, Etfb, Exosc9, Fabp5, Faim, Fam32a, Fam3c, Fau, Fez1, Fkbp3, Fh1, Flot2, Fnta, Fth1, Fubp3, Ggh, Gkap1, Glod4, Glrx5,
Gm10269, Gm11847, Taf9-ps, Rpl37rt, Gm14419, Gm2897, Gm3150, Gm8203, Gm9790, Gpbp1, Gpr37, Gpsm2, Gpx1, Gpx4, Grina, Gstm5, Gstp1, Gtf2e2, Gyg1, H2ac25, H2az1, Hba-a2, Hey2, Hmgn3, Hnrnpa3,
Hprt1, Hsdl2, Idh3b, Ift74, Igf2bp2, Itgb8, Itm2a, Itm2c, Itpa, Itpripl2, Jakmip1, Jpt1, Kcnj11, Kctd6, Kifap3, Kiz, Klhdc3, Kpna2, Krt10, Lamtor5, Ldha, Leo1, Lmo2, LOC100044627, LOC100045848,
LOC100045866, LOC100504949, LOC630855, Lrp11, Lrrn3, Lsm3, Lum, Lxn, Magohb, Map1lc3a, Mbp, Mcts1, Me1, Meis2, Mex3b, Mfap1a, Mfsd6, Mgst1, Mid1, Mid1ip1, Mien1, Mis18a, Mmadhc, Mmd, Mmd2,
Mob4, Mocs2, Mrpl11, Mrps14, Mrps18c, Mtch1, Myl6, Naca, Nae1, Ndrg2, Ndufa12, Ndufa13, Ndufa2, Ndufa3, Ndufa5, Ndufa9, Ndufb3, Ndufb7, Ndufv2, Nefm, Neurod1, Nipsnap1, Nipsnap3b, Nme2, Npm1,
Nptn, Nr2f1, Nsfl1c, Nsg2, Nudc, Nudt16l1, Oat, Onecut2, Ormdl1, Paics, Pam16, Pcna, Pdcd5, Pde3b, Pdgfc, Pdhb, Pfdn4, Pgam1, Phf5a, Phgdh, Gpi1, Pik3r4, Pin4, Plekhb1, Plp1,
Polr2b, Polr2g, Pomp, Ppia, Ppm1g, Ppp1r17, Ppp2r1b, Pqbp1, Prdx5, Prr13, Prrc2c, Prss12, Psat1, Psenen, Psmb5, Psmd6, Pttg1, Rab11a, Rab15, Rab33b, Rack1, Rap1b, Rbmxl1, Rdh10, Rdx,
Reck, Rhno1, Rnf115, Rnf157, Rnf8, Rpl14-ps1, Rpl17-ps10, Rpl19, Rpl21, Rpl22, Rpl22l1, Rpl24, Rpl26, Rpl27, Rpl27a, Rpl31, Rpl31-ps17, Rpl35, Rpl35a, Rpl36a, Rpl37a, Rpl4, Rpl41, Rpl7, Rplp0,
Rps10, Rps12, Rps21, Rps26, Rps27rt, Rps3, Rps5, Rps6, Rps6ka3, Rps9, Rpsa, Rxrb, Sarnp, Sdf2, Sec11a, Selenop, Sema4f, Serf2, Sfr1, Shisa4, Sin3b, Skp1, Slc25a1, Slc25a46, Slc30a9,
Snord47, Snrnp27, Snrpd2, Snrpe, Snx16, Snx6, Socs3, Sos2, Sox2, Spata13, Spcs2, Ssrp1, St6gal1, Stx2, Stx7, Sub1, Sumo2, Tab3, Tafa2, Tbca, Tbcd, Tceal8, Tceal9, Timm17b, Timm23,
Tmem126a, Tmem128, Tmem165, Tmem178, Tmem18, Tmem223, Tmem237, Tmem64, Tmem68, Tns3, Tpi1, Trappc10, Trappc2l, Trappc6b, Trim17, Fam98b, Tspan13, Tspan3, Tusc3, Tvp23b, Ube2e1, Ube2e3, Ube2v1, Uchl1, Ugdh,
Upf3a, Upf3b, Usp39, Vamp4, Vdac2, Vdac3, Vps26a, Vti1b, Wdr3, Wdr82, Ybx3, Yeats4, Ywhah, Ywhaq, Zfp946, Zic1, Zfp326, Zfp932, Zscan21
